Organism: Homo sapiens
Source: Harmonizome dataset Carcinogenome Chemical Perturbation Carcinogenicity Signatures
Set type: small molecule perturbation
Association: gene-small molecule perturbation associations by differential expression of gene following small molecule perturbation
Measurement: gene expression by L1000 assay

Increased expression (25):
- SNAP25 (synaptosome associated protein 25)
- ABCC5 (ATP binding cassette subfamily C member 5)
- P4HTM (prolyl 4-hydroxylase, transmembrane)
- MLLT11 (MLLT11 transcription factor 7 cofactor)
- RRAGA (Ras related GTP binding A)
- CHMP6 (charged multivesicular body protein 6)
- ANO1 (anoctamin 1)
- DYNLT3 (dynein light chain Tctex-type 3)
- RRS1 (regulator of ribosome synthesis 1)
- PIP4K2B (phosphatidylinositol-5-phosphate 4-kinase type 2 beta)
- MEST (mesoderm specific transcript)
- MCM3 (minichromosome maintenance complex component 3)
- IKZF1 (IKAROS family zinc finger 1)
- SKIC8 (SKI8 subunit of superkiller complex)
- SLC35A3 (solute carrier family 35 member A3)
- GPATCH8 (G-patch domain containing 8)
- HLA-DMA (major histocompatibility complex, class II, DM alpha)
- PUF60 (poly(U) binding splicing factor 60)
- HSPB1 (heat shock protein family B (small) member 1)
- AXIN1 (axin 1)
- WASF3 (WASP family member 3)
- ECD (ecdysoneless cell cycle regulator)
- SHC1 (SHC adaptor protein 1)
- BIRC2 (baculoviral IAP repeat containing 2)
- CORO1A (coronin 1A)

Decreased expression (34):
PCNA, PLEKHJ1, PRPF4, DNM1L, CDC20, RGS2, NRIP1, TARBP1, PCCB, ST6GALNAC2, CD320, NISCH, FBXL12, SNX11, OXA1L, ANKRD10, TES, HEATR1, PTPN12, TDRD7, NCK2, TLCD3A, SYNE2, STOM, TXNDC9,
CCT6B, IL12RB2, SSTR3, TMCC2, TMEM231, MCM6, CLCN2, OSBPL1A, TAF5L

Gene list: CRCGN009_HEPG2_24H:J02
1-[2,2-dichloro-1-(4-ethylphenyl)ethyl]-4-ethylbenzene 10.36 um perturbation at 24 h in HEPG2 (Carcinogenome)
